Organism: Mus musculus
Source: Enrichr library TF Perturbations Followed by Expression
Set type: genes differentially expressed after knockdown, knockout, mutation or overexpression of the named gene
Resource: http://www.ncbi.nlm.nih.gov/geo/

Up-regulated or higher (179):
Abca6, Abraxas2, Ackr3, Acoxl, Acsbg1, Adamts7, Ajuba, Ankrd37, Ankrd46, Arl6ip6, Armcx1, Axdnd1, Bbs10, Bex1, Cacnb2, Catsper1, Catsperd, Cby2, Ccdc174, Ccdc185, Ccdc87, Ccdc89, Cd207, Cd4, Cdh18,
Cdh9, Celsr3, Cenpt, Cfap65, Chd6, Chst8, Cma1, Cnpy1, Cnpy4, Coq7, Cpap, Cpeb1, Cripto, Crisp2, CSF2RBP1, CSHL1, Dgki, Dio3os, Dtwd1, Eea1, Efcab9, Enkur, Epha4, Ephx4, Epor,
Eppin, Exoc3l4, F13b, Fam167b, Fam170a, Fam222a, Fbxw4, Fgd5, Fstl3, Gabrr2, Gemin4, Glra2, Gpr65, Gtse1, Hdac6, Heph, Hhipl1, Hmgxb3, Hspb9, Htr4, Igk, Il20rb, Ints6l, Isl2, Izumo4,
Kat8, Kcna5, Kcnc2, Kcnj2, Kcnq3, Klhdc8b, KLRA1P, Krt27, Krt32, Krt33a, Krtap8-1, Leap2, Lgmn, Lmln, Lmx1a, Lrp1b, Lrp6, Lrrc2, Lrrc3b, Lrrc63, Ltb, Lurap1, Mak16, Mapkapk5, Mbip,
Mcemp1, Megf10, Mettl18, Mlana, Mrap, Ms4a18, Mturn, Naa20, Naaladl1, Naga, Nanp, Napsa, Neurl3, Nkx3-2, Npy5r, Ntn3, Nudt10, Ocstamp, Osbpl11, Otx1, Pacs2, Paqr4, Pbdc1, Pcdhgc4, Pde6b,
Pgam5, Pik3r3, Plekhd1, Rbp7, Ppil6, Ppp1r35, Ppp3r2, Qrfpr, Qrich2, Rce1, Robo2, Rtn4r, Rtn4rl2, Sdsl, Slc16a12, Slc23a3, Slc25a18, Slc34a1, Slc51b, Slc67a1, Smc1b, Smco2, Spdya, Stk31, Tekt3,
Tesk2, Tex264, Tfpi2, Tgoln2, Them6, Thnsl1, Tifa, Tlr1, Tmem182, Tmem97, Tmprss11f, Tnmd, Tnnt3, Trim61, Trim63, Trpc6, Tspan15, Ttc8, Tubb3, Txndc2, Ube2u, Ubxn2a, Unc93b1, Usp54, Vegfc,
Vps16, Vrtn, Zfp41, Zranb3

Down-regulated or lower (159):
Abr Adat2 Alad Alox5ap Antxr2 Aplf Aptx Arrdc2 Aspdh Aspg Barx1 Batf3 Btbd6 Cadm4 Capn13 Capza3 Casp4 Ccnl1 Cd48 Cdk20 Cdkn2b Chat Chsy1 Cldn23 Clec4d
Cndp1 Col5a2 Cplx3 Creb3l3 Creb3l4 Cxcl10 Cyb561 Cyp19a1 Cyp1a2 Dancr Dbr1 Dhtkd1 Dhx35 Dipk1b Dmxl1 Egflam Enpp5 Ep300 Ephb4 Fbxo34 Fcgr4 Fcmr Foxs1 Fpr2 Fut1
Gnl3 Gon4l Gpat3 Gprin2 Gpx3 Gxylt2 H6pd Hlcs Hpn Htra4 Igsf6 Il22 Inhbe Kcna3 Klhl40 Klhl9 Krt19 Krtap7-1 Lactb Lat Lhx5 Lipf Lrrk2 Lrrn3 Lyrm4
Lyzl1 Mapkapk2 Meak7 Mgat4c Mlh1 Musk Ncln Negr1 Nemp2 Nmur2 Nrn1 Odad4 Ogfod3 P3h2 Pabpc5 Pacrgl Ggt1 Piwil1 Plxnd1 Podxl2 Ppp1r14c Ppp1r36 Prdm10 Prdm5 Prph
Prss45 Pth2 Rab20 Rasl10b Rsph1 Rtf1 Scn3b Sft2d1 Shank1 Shisa6 Sil1 Sirt1 Sit1 Six6 Slamf8 Slc17a7 Slc24a3 Slc26a5 Slc27a2 Slc35e2 Slc38a5 Slc52a3 Slitrk6 Sox2 Spink8
Stac2 Sult1b1 SULT1D1P Suox Swsap1 Taf5 Tafa1 Tbx21 Tecrl Tekt1 Tk2 Tlr2 Tmem101 Tmem232 Tmem52b Tnfaip6 Tomm20l Trhde Tssk2 Tyw3 Uaca Ubl3 Ufl1 Ulbp1 Uox
Vars1 Vwce Wdr5b Xirp1 Xpc Xrcc1 Zan Zc3h8 Zfc3h1

Gene list: SMAD4 MUT MOUSE GSE47811 CREEDSID GENE 2626
Study: GSE47811
